Organism: Homo sapiens
Source: Harmonizome dataset Carcinogenome Chemical Perturbation Carcinogenicity Signatures
Set type: small molecule perturbation
Association: gene-small molecule perturbation associations by differential expression of gene following small molecule perturbation
Measurement: gene expression by L1000 assay

Increased expression (69):
GPER1, NUDT9, UBE2L6, MLLT11, ZNF589, DCUN1D4, EPHB2, NR3C1, STK10, STIMATE, PNKP, GRB10, CCL2, SSBP2, BIRC2, HLA-DRA, SRC, EVL, ADH1A, TIAM1, SDC2, GPC3, PSMB8, SERPIND1, USP6NL,
RPRD1A, TBP, TPH1, MSTN, SATB1, SEC61A1, ITGB3BP, COL2A1, ARAP2, CPB2, ZKSCAN7, ABCG5, CITED1, SLC6A1, HAMP, ADAT1, SERPINA10, C8B, CDO1, SKAP1, VASH2, C8G, RPL18, ABCA8, ZNF22,
SERPINA3, SIX3, CFHR2, SERPINC1, MKRN2, NEFH, APOC2, IKZF1, GBP1, RAP1GDS1, TLR4, DYNC1LI1, SLC17A6, NMU, F7, UBE2E1, ITIH3, CPQ, AQP9

Decreased expression (44):
LDHD, PCNA, SLC25A13, ADI1, TSPAN4, TARBP1, RPIA, THAP11, IARS2, CDKN1B, HLA-DMA, RNF167, VDAC1, HECTD4, RRP12, ALDH1A1, PKIG, OXA1L, DUSP11, WASHC4, PGM1, GCN1, PRKDC, TMED2, ST6GALNAC2,
MYBBP1A, NRIP1, CCNB1, PLAU, POM121C, KDM3B, SPRR2B, ZDHHC13, KRT4, ICAM3, ACLY, PDHA1, FOS, INAVA, SUCLA2, SPRR1A, TMEM120B, RNF10, RBM28

Gene list: CRCGN008_HEPG2_24H:G19
c.i. acid orange 10 40.2 um perturbation at 24 h in HEPG2 (Carcinogenome)
